Organism: Homo sapiens
Source: Harmonizome dataset NIBR DRUG-seq U2OS MoA Box Gene Expression Profiles
Set type: drug perturbation
Association: gene-drug perturbation associations by differential expression of gene following drug perturbation
Measurement: gene expression by RNA-seq

Increased expression (7):
SERTAD1 MYL6 KRTAP3-1 RPS9 RPL30 ATP6V0B RNF181

Decreased expression (3):
ADRM1 GCC1 MYT1

Gene set: AB-87-KC82_0.01uM
Dose=0.01uM, 4-(4-Methylphenoxy)-2-phenylthieno[3,2-d]pyrimidine, Prostanoid EP4 Agonists targeting PTGER4 (Novartis, 2768262)
Link: https://pubchem.ncbi.nlm.nih.gov/compound/2768262
